Organism: Rattus norvegicus
Source: Enrichr library DrugMatrix
Set type: genes differentially expressed in rat or human cells and tissues after a compound
Resource: https://ntp.niehs.nih.gov/drugmatrix/

Up-regulated or higher (400):
Ethe1, Ndufa3, Cmpk1, Bckdk, Abhd14b, Hmga2, Rrp7a, Pccb, Tmem50b, Clp1, Txnip, Pabir1, Ermp1, Rhot1, Slc22a1, Lamp1, Tln2, Canx, Pxmp4, Ndrg1, Crtap, Pgk1, Akr1b1, Tardbp, Ndufb11,
Tpcn1, Slco1a1, Pdcd7, Unc5a, Nr0b2, Aldh6a1, Pnpla2, Slc37a4, Cyp1a1, Vamp2, Cd63, Cxxc5, Mtch2, Psmd2, Copa, Chst10, Septin4, Pllp, Hao2, Sec22b, Tcp1, Rnpep, Stmp1, Tram1, Mtmr6,
Rraga, Sec11a, Rhoa, Ephx1, Cisd1, Lypla2, Plekhb2, Acd, Copb2, Tacr1, Zfp354a, Zdhhc4, Cdk19, Cotl1, Tomm22, Mmp2, Slc6a18, Acta2, Ak4, Fmo1, Mag, Ctsc, Nubp1, Lrpap1, Ybx3,
Hsbp1, Slc66a2, Psma1, Psmd3, Ca2, Atp6ap2, Pkig, Nherf1, Ces1c, Mbtps1, Cnpy3, Ddx27, Gatm, Immt, Umod, Trpc4ap, Macir, Cyp51, Ppp2r1b, Sypl1, Smpd1, Maf, Abtb2, Smad5, Acadm,
Ak3, Atp5mc2, Sccpdh, Trim28, Igfbp3, Mgat3, Acox1, Ndufaf8, Azi2, Dhtkd1, UGT1A6, Ctbp1, Tjp1, Dstn, Slc25a10, Wwc2, Adora3, Ranbp1, Pah, Agrn, Gadd45a, Skap2, Popdc2, Pttg1ip, Pnrc1,
Olr1, Cpeb4, Acsm2, Nedd4, Slc25a52, Slc38a3, Eif4g2, Nlgn2, Mpc1, Nit1, Sert1, Grn, Prkar2a, Srsf5, Myo9a, Apcs, Emc3, Furin, Cox15, Slc31a1, Slc3a2, Timm8a1, Thada, Marcksl1, Tbc1d14,
Aldh3a2, Ggh, Cycs, Kdelr1, Uso1, Mgst1, Cib1, Bri3, Slc25a3, C1qbp, Suclg1, Iah1, Gclc, Galnt11, Usp5, Pecr, Sec31a, Mal2, Cyp4a8, Sdhd, Smagp, Cth, Hibadh, Cxhxorf38, Pgam1,
Calm3, Pole4, Plekha1, Sult1c2a, Sfr1, Cdc42, Dpp4, Snw1, Samm50, Manba, Msrb1, Nptxr, Ypel3, Lgals3bp, Bkgd, Gk, Mccc1, Rnf181, Tpm4, Perp, Tubb5, Anp32e, Egln1, Smco4, Btbd1,
Pnp, Nr2f2, Psat1, Necap1, Rpl6, RT1-Da, Rnf5, Klk1b3, Zc3h7b, Rmnd5a, Atp1b3, Ppp2ca, Ltbp4, Tpp1, Acy1, Mrpl32, Cul3, Dram2, Folr1, Xxylt1, Sostdc1, Atp6v1a, Inpp5b, Slc49a4, Rad23b,
C13h1orf115, Kansl2, Ube2z, Taldo1, Dpp7, Sf3b2, Oxa1l, Rdh16, LOC690109, Tpt1, Lage3, Mbd3, Gpha2, Copz1, Gnb1, Slc22a5, Dync1i2, Acss2, Hadh, Egf, Prpsap2, LOC103690178, Pcbp1, Echs1, Selenop,
Plac8, Nme1, Mrfap1, Ccdc47, Cxcl16, Adi1, Spry1, Cox5a, Ndufs7, Hacl1, Ciapin1, Col4a5, G6pc1, Wbp2, Ube2b, Anp32a, Rnf114, Bzw1, Fhl2, Zfp36, Cacybp, Jup, Il33, Tmem176a, Emc6,
Ptgr2, Smim14, Sptbn1, Slc7a9, Cux1-ps1, Pck1, Plbd2, Pyroxd2, Gal, Cd53, Mycbp2, Glod5, Tsen34, Prkd3, Rab11b, Slc27a2, Atp5f1a, Rnf10, Nme3, Epcam, Cndp1, Ivns1abp, Baat, Higd2a, Kmt5a,
Pdk2, Ccni, Tsc22d1, Ezr, Plau, Cxcl12, Idh3g, Hipk1, Dio1, Phb2, Clcn1, Id3, Degs1, Kgd4, Bgn, Slc6a8, Rbpms2, Slc7a7, Hcfc1r1, Nudt4, Acsl3, Dusp2, Gdi2, Slc4a4, Wdr83os,
Tspan3, Sdhb, Dock8, Msmo1, Cryz, Hnrnpa1, Rere, LOC120102456, Utp3, Rtl8a, Tubb4b, Atp5mc3, Rnasek, Cltc, Ppm1b, Scoc, Agxt2, Dmgdh, Hnrnpf, Ubqln1, Slc7a12, Tmem134, Slc3a1, Arid2, P4hb,
Nap1l4, Muc17, Aadat, Gabarap, Coa5, Fads1, Kiaa1191, Anapc2, Srrm2, Atp6v1c1, Serp1, Maf1, Mrps5, Ddx6, Eps8l2, Sdcbp, Hbs1l, Marchf6, Arf4, C17h6orf62-ps1, Vps51, Pgap6, Kcna2, Atp1b1, Cfl1,
Ptgds, Cyp2e1, Lamtor1, Tmlhe, Dusp7, Sc5d, Casr, Fat1, Akt2, Ctdsp1, G0s2, Aifm1, Pgrmc1, Tmbim6, Igsf11, Abhd17c, Scn4a, Camta2, Cpq, Fbln5, Snx3, Gstp1, Cd74, Slc48a1, Hrk

Down-regulated or lower (200):
Acaa1b, Acaa2, Acadl, Acadvl, Acot9, Acp2, Akr1a1, Anapc11, Ankrd13c, Anpep, Anxa1, Ap2m1, Apoe, Atp2b1, Atp5f1c, Atp5mc1, Atp5mf, Atp5po, Baz1b, Bckdhb, Bola1, Calm2, Capn1, Cdhr5, Cela1,
Chchd3, Chd1l, Cmbl, Commd6, Comt, Cope, Cops4, Coro1b, Cox7b, Cr1l, Cryab, Cstb, Ctsl, Dao, Ddc, Decr1, Defb1, Diaph1, Dnajc15, Echdc2, Eef2, Eif2s1, Eif3h, Eif4a1, Eif5,
Emc10, Enpep, Ephx2, Eps8, Etfb, Fahd2a, Flna, Fth1, Fxyd2, Gc, Gchfr, Glul, Gnmt, Gpx3, Gsta3, Haao, Hddc2, Hdip1, Hexa, Hmgb1, Hsd17b10, Hspa8, Hspe1, Igfbp5, Inmt,
Irak1, Itpa, Jmjd1c, Khk, Kmt2b, Krt7, Lamtor2, Ldhal1, LOC100125365, Lrp2, Ltap1, Luc7l2, Mgmt, Mif, Mmp14, Mrpl27, Mrpl28, Mrpl45, Mrps30, Mrps35, Mtarc2, Mxd4, Naxe, Ncbp1, Ndufa5,
Ndufb10, Ndufb7, Ndufb8, Ndufs2, Ndufs6, Ndufv2, Nedd8, Nfib, Nme2, Nomo1, Nsa2, Ntmt1, Odc1, Ola1, Osgin1, Ostf1, Pacc1, Pank4, Park7, Pdcd2, Pdcd6ip, Pfdn5, Pgcka1, Pitpnb, Pmpca,
Prodh2, Psma4, Psma5, Psmb3, Psmb4, Psmb7, Psmc2, Psme1, Psme2, Pts, Rab17, Ran, Rbbp7, Rbis, Rbp1, RGD1565157, Rnaset2, Rpl10, Rpl10a, Rpl12, Rpl21, Rpl23, Rpl32, Rpl35a, Rpl39,
Rps10, Rps11, Rps15, Rps17, Rps19, Rps20, Rps3a, Rps6, Rps8, Rpsa, Rreb1, S100a16, Sar1b, Sat2, Selenoh, Selenow, Slc19a1, Smim7, Snrpel1, Son, Sparc, Spp1, Stmn1, Stt3b, Tagln2,
Tbca, Tceal9, Tgm2, Tgoln2, Timm10, Tmed7, Tmed9, Tmem256, Tmem97, Tpm2, Trak1, Trpm7, Txn1, Ugp2, Uqcc2, Uqcrc2, Uqcrh, Urod, Use1, Vim, Washc3, Wbp1l, Wsb2, Ybx1, Zdhhc16

Gene set: Propylene Glycol-2000 mg/kg in Water-Rat-Kidney-3d
